Organism: Homo sapiens
Source: Harmonizome dataset CMAP Signatures of Differentially Expressed Genes for Small Molecules
Set type: small molecule perturbation
Association: gene-small molecule associations by differential expression of gene following small molecule perturbation
Measurement: gene expression by microarray

Increased expression (97):
- ACBD4 (acyl-CoA binding domain containing 4)
- ADAM22 (ADAM metallopeptidase domain 22)
- AGGF1 (angiogenic factor with G-patch and FHA domains 1)
- ARMH3 (armadillo like helical domain containing 3)
- ATM (ATM serine/threonine kinase)
- BIN1 (bridging integrator 1)
- BNC2 (basonuclin zinc finger protein 2)
- BRAP (BRCA1 associated protein)
- BRF1 (BRF1 general transcription factor IIIB subunit)
- CACNA1I (calcium voltage-gated channel subunit alpha1 I)
- CAMKV (CaM kinase like vesicle associated)
- CDC42EP2 (CDC42 effector protein 2)
- CFLAR (CASP8 and FADD like apoptosis regulator)
- COL1A2 (collagen type I alpha 2 chain)
- COX5B (cytochrome c oxidase subunit 5B)
- CRAT (carnitine O-acetyltransferase)
- CRMP1 (collapsin response mediator protein 1)
- DELE1 (DAP3 binding cell death enhancer 1)
- DGCR11 (DiGeorge syndrome critical region gene 11)
- DGKD (diacylglycerol kinase delta)
- DRD2 (dopamine receptor D2)
- ECM1 (extracellular matrix protein 1)
- ENOX2 (ecto-NOX disulfide-thiol exchanger 2)
- ERCC4 (ERCC excision repair 4, endonuclease catalytic subunit)
- FAM107A (family with sequence similarity 107 member A)
- FAXDC2 (fatty acid hydroxylase domain containing 2)
- FERMT1 (FERM domain containing kindlin 1)
- FKBP10 (FKBP prolyl isomerase 10)
- FOLR1 (folate receptor alpha)
- FSCN3 (fascin actin-bundling protein 3)
- GHRHR (growth hormone releasing hormone receptor)
- GNAS (GNAS complex locus)
- GOSR2 (golgi SNAP receptor complex member 2)
- GPSM3 (G protein signaling modulator 3)
- GRIN1 (glutamate ionotropic receptor NMDA type subunit 1)
- H2BC5 (H2B clustered histone 5)
- HCFC1R1 (host cell factor C1 regulator 1)
- HLA-E (major histocompatibility complex, class I, E)
- HOMER3 (homer scaffold protein 3)
- ICAM1 (intercellular adhesion molecule 1)
- IL9R (interleukin 9 receptor)
- KIF2A (kinesin family member 2A)
- KIR3DX1 (killer cell immunoglobulin like receptor, three Ig domains X1 (pseudogene))
- KMT2A (lysine methyltransferase 2A)
- LIME1 (Lck interacting transmembrane adaptor 1)
- LY6G5C (lymphocyte antigen 6 family member G5C)
- LZTS1 (leucine zipper tumor suppressor 1)
- MAPK3 (mitogen-activated protein kinase 3)
- MED31 (mediator complex subunit 31)
- MFAP2 (microfibril associated protein 2)
- MTR (5-methyltetrahydrofolate-homocysteine methyltransferase)
- MX2 (MX dynamin like GTPase 2)
- NIPAL2 (NIPA like domain containing 2)
- NRSN2 (neurensin 2)
- NTRK3 (neurotrophic receptor tyrosine kinase 3)
- NUCKS1 (nuclear casein kinase and cyclin dependent kinase substrate 1)
- ORC1 (origin recognition complex subunit 1)
- PAK1IP1 (PAK1 interacting protein 1)
- PKNOX2 (PBX/knotted 1 homeobox 2)
- PON3 (paraoxonase 3)
- PRB1 (proline rich protein BstNI subfamily 1)
- PSTPIP1 (proline-serine-threonine phosphatase interacting protein 1)
- PTP4A3 (protein tyrosine phosphatase 4A3)
- PTPN2 (protein tyrosine phosphatase non-receptor type 2)
- RAPGEFL1 (Rap guanine nucleotide exchange factor like 1)
- RHO (rhodopsin)
- RNF121 (ring finger protein 121)
- RPL14 (ribosomal protein L14)
- RPL38 (ribosomal protein L38)
- RPLP2 (ribosomal protein lateral stalk subunit P2)
- RPS11 (ribosomal protein S11)
- SASH1 (SAM and SH3 domain containing 1)
- SDC3 (syndecan 3)
- SETD4 (SET domain containing 4)
- SGSM3 (small G protein signaling modulator 3)
- SIL1 (SIL1 nucleotide exchange factor)
- SLC10A2 (solute carrier family 10 member 2)
- SLC25A14 (solute carrier family 25 member 14)
- SLC5A2 (solute carrier family 5 member 2)
- SLC68A1 (solute carrier family 68 member 1)
- SLC7A11 (solute carrier family 7 member 11)
- SPEG (striated muscle enriched protein kinase)
- ST3GAL2 (ST3 beta-galactoside alpha-2,3-sialyltransferase 2)
- SYT2 (synaptotagmin 2)
- TADA2A (transcriptional adaptor 2A)
- TCF7 (transcription factor 7)
- TCTN2 (tectonic family member 2)
- TF (transferrin)
- TMEM63A (transmembrane protein 63A)
- TPSG1 (tryptase gamma 1)
- VPS39 (VPS39 subunit of HOPS complex)
- WRAP53 (WD repeat containing antisense to TP53)
- YAF2 (YY1 associated factor 2)
- ZNF277 (zinc finger protein 277)
- ZNF518A (zinc finger protein 518A)
- ZNF576 (zinc finger protein 576)
- ZNF93 (zinc finger protein 93)

Decreased expression (100):
- CASP3 (caspase 3)
- AHCTF1 (AT-hook containing transcription factor 1)
- POMT2 (protein O-mannosyltransferase 2)
- RPE (ribulose-5-phosphate-3-epimerase)
- NKX2-5 (NK2 homeobox 5)
- OAS3 (2'-5'-oligoadenylate synthetase 3)
- ZNF646 (zinc finger protein 646)
- TMEM183A (transmembrane protein 183A)
- HIRIP3 (HIRA interacting protein 3)
- OCEL1 (occludin/ELL domain containing 1)
- LRRC37A3 (leucine rich repeat containing 37 member A3)
- HDAC7 (histone deacetylase 7)
- FRAS1 (Fraser extracellular matrix complex subunit 1)
- ITGA5 (integrin subunit alpha 5)
- AHSP (alpha hemoglobin stabilizing protein)
- ADM2 (adrenomedullin 2)
- TNF (tumor necrosis factor)
- CTSF (cathepsin F)
- SLC16A2 (solute carrier family 16 member 2)
- CDK5 (cyclin dependent kinase 5)
- ZFP36 (ZFP36 zinc finger CCCH-type)
- CYBC1 (cytochrome b-245 chaperone 1)
- VPREB3 (V-set pre-B cell surrogate light chain 3)
- C22orf31 (chromosome 22 open reading frame 31)
- FLJ11710
- SACM1L (SAC1 like phosphatidylinositide phosphatase)
- STEAP3 (STEAP3 metalloreductase)
- RAB3A (RAB3A, member RAS oncogene family)
- SLC2A6 (solute carrier family 2 member 6)
- CD53 (CD53 molecule)
- SLC26A6 (solute carrier family 26 member 6)
- SOD3 (superoxide dismutase 3)
- RBM14 (RNA binding motif protein 14)
- EFNA3 (ephrin A3)
- DET1 (DET1 partner of COP1 E3 ubiquitin ligase)
- RPAP2 (RNA polymerase II associated protein 2)
- ZNHIT2 (zinc finger HIT-type containing 2)
- IL15RA (interleukin 15 receptor subunit alpha)
- ARNT2 (aryl hydrocarbon receptor nuclear translocator 2)
- SULT4A1 (sulfotransferase family 4A member 1)
- KCTD3 (potassium channel tetramerization domain containing 3)
- SLC30A1 (solute carrier family 30 member 1)
- LAS1L (LAS1 like ribosome biogenesis factor)
- CA11 (carbonic anhydrase 11 (inactive))
- GTF3C4 (general transcription factor IIIC subunit 4)
- REC8 (REC8 meiotic cohesin complex component)
- SERINC1 (serine incorporator 1)
- NXPH3 (neurexophilin 3)
- SRPK3 (SRSF protein kinase 3)
- PIGZ (phosphatidylinositol glycan anchor biosynthesis class Z (Gwada blood group))
- RND1 (Rho family GTPase 1)
- YJU2 (YJU2 splicing factor homolog)
- LIMS2 (LIM zinc finger domain containing 2)
- SUZ12P1 (SUZ12 pseudogene 1)
- ACTC1 (actin alpha cardiac muscle 1)
- LENEP (lens epithelial protein)
- NTNG1 (netrin G1)
- HHLA1 (HHLA1 neighbor of OC90)
- USP20 (ubiquitin specific peptidase 20)
- ASCC3 (activating signal cointegrator 1 complex subunit 3)
- PPP2R2D (protein phosphatase 2 regulatory subunit Bdelta)
- KCNC4 (potassium voltage-gated channel subfamily C member 4)
- PKD2 (polycystin 2, transient receptor potential cation channel)
- SYF2 (SYF2 pre-mRNA splicing factor)
- GRPR (gastrin releasing peptide receptor)
- INE1 (inactivation escape 1)
- KLHL28 (kelch like family member 28)
- ATP13A2 (ATPase cation transporting 13A2)
- RAMP1 (receptor activity modifying protein 1)
- CYP26A1 (cytochrome P450 family 26 subfamily A member 1)
- DISC1 (DISC1 scaffold protein)
- E4F1 (E4F transcription factor 1)
- CTDP1 (CTD phosphatase 1)
- IGFLR1 (IGF like family receptor 1)
- PCOTH (prostate and testis expressed opposite C1QTNF9B and MIPEP)
- NPFFR1 (neuropeptide FF receptor 1)
- WNT10B (Wnt family member 10B)
- MITF (melanocyte inducing transcription factor)
- ULBP2 (UL16 binding protein 2)
- TRAF6 (TNF receptor associated factor 6)
- IFIT2 (interferon induced protein with tetratricopeptide repeats 2)
- PDZD7 (PDZ domain containing 7)
- KCNA1 (potassium voltage-gated channel subfamily A member 1)
- AUH (AU RNA binding methylglutaconyl-CoA hydratase)
- H3C12 (H3 clustered histone 12)
- TTF2 (transcription termination factor 2)
- CCNJL (cyclin J like)
- GABRB2 (gamma-aminobutyric acid type A receptor subunit beta2)
- ADAM9 (ADAM metallopeptidase domain 9)
- FGF16 (fibroblast growth factor 16)
- TOP6BL (TOP6B like initiator of meiotic double strand breaks)
- ANO10 (anoctamin 10)
- VAX2 (ventral anterior homeobox 2)
- DDHD2 (DDHD domain containing 2)
- FBXL15 (F-box and leucine rich repeat protein 15)
- CHST8 (carbohydrate sulfotransferase 8)
- RECQL4 (RecQ like helicase 4)
- RNF111 (ring finger protein 111)
- PTCD1 (pentatricopeptide repeat domain 1)
- DCLRE1A (DNA cross-link repair 1A)

Set: celecoxib-206
